Vinblastine (sulfate)_NCI-H460
Homo sapiens, Harmonizome dataset Tahoe Therapeutics Tahoe 100M Perturbation Atlas

Vinblastine (sulfate) perturbation in NCI-H460 cell line (Tahoe Therapeutics)

Set type: drug perturbation
Association: gene-drug perturbation associations by differential expression of gene following drug perturbation
Measurement: gene expression by RNA-seq

Increased expression (100):
- HSP90AA1 (heat shock protein 90 alpha family class A member 1)
- GRAMD1B (GRAM domain containing 1B)
- HSP90AB1 (heat shock protein 90 alpha family class B member 1)
- HSPD1 (heat shock protein family D (Hsp60) member 1)
- CDH11 (cadherin 11)
- HNRNPA2B1 (heterogeneous nuclear ribonucleoprotein A2/B1)
- ANTXR1 (ANTXR cell adhesion molecule 1)
- BZW1 (basic leucine zipper and W2 domains 1)
- CENPF (centromere protein F)
- TGFBR1 (transforming growth factor beta receptor 1)
- COL8A1 (collagen type VIII alpha 1 chain)
- HSP90B1 (heat shock protein 90 beta family member 1)
- PLEKHA5 (pleckstrin homology domain containing A5)
- TPM3 (tropomyosin 3)
- TOP2A (DNA topoisomerase II alpha)
- DYNC1H1 (dynein cytoplasmic 1 heavy chain 1)
- PDIA3 (protein disulfide isomerase family A member 3)
- SH3KBP1 (SH3 domain containing kinase binding protein 1)
- LDHA (lactate dehydrogenase A)
- ENO1 (enolase 1)
- IFIT3 (interferon induced protein with tetratricopeptide repeats 3)
- DNAJC5 (DnaJ heat shock protein family (Hsp40) member C5)
- TXNRD1 (thioredoxin reductase 1)
- ZC3HAV1 (zinc finger CCCH-type containing, antiviral 1)
- PM20D1 (peptidase M20 domain containing 1)
- MYOF (myoferlin)
- HSPA8 (heat shock protein family A (Hsp70) member 8)
- DCBLD2 (discoidin, CUB and LCCL domain containing 2)
- CANX (calnexin)
- DOCK4 (dedicator of cytokinesis 4)
- SPTBN1 (spectrin beta, non-erythrocytic 1)
- MKI67 (marker of proliferation Ki-67)
- SMC4 (structural maintenance of chromosomes 4)
- SET (SET nuclear proto-oncogene)
- RGS2 (regulator of G protein signaling 2)
- HNRNPA1 (heterogeneous nuclear ribonucleoprotein A1)
- CD109 (CD109 molecule)
- HSPA5 (heat shock protein family A (Hsp70) member 5)
- CTNNAL1 (catenin alpha like 1)
- IGFBP3 (insulin like growth factor binding protein 3)
- NEK7 (NIMA related kinase 7)
- IFIT2 (interferon induced protein with tetratricopeptide repeats 2)
- ADARB2 (adenosine deaminase RNA specific B2 (inactive))
- CRIM1 (cysteine rich transmembrane BMP regulator 1)
- CEP350 (centrosomal protein 350)
- NCAM1 (neural cell adhesion molecule 1)
- NUCKS1 (nuclear casein kinase and cyclin dependent kinase substrate 1)
- ZEB2 (zinc finger E-box binding homeobox 2)
- NPM1 (nucleophosmin 1)
- EPHA4 (EPH receptor A4)
- TPR (translocated promoter region, nuclear basket protein)
- ZBTB38 (zinc finger and BTB domain containing 38)
- MALT1 (MALT1 paracaspase)
- PJA2 (praja ring finger ubiquitin ligase 2)
- CHSY3 (chondroitin sulfate synthase 3)
- RPL3 (ribosomal protein L3)
- PTPN14 (protein tyrosine phosphatase non-receptor type 14)
- COL5A2 (collagen type V alpha 2 chain)
- RIGI (RNA sensor RIG-I)
- CDK6 (cyclin dependent kinase 6)
- BDNF (brain derived neurotrophic factor)
- DNAJC10 (DnaJ heat shock protein family (Hsp40) member C10)
- WARS1 (tryptophanyl-tRNA synthetase 1)
- PDLIM5 (PDZ and LIM domain 5)
- SERPINE2 (serpin family E member 2)
- LAMC1 (laminin subunit gamma 1)
- MGAT5 (alpha-1,6-mannosylglycoprotein 6-beta-N-acetylglucosaminyltransferase)
- SLC2A13 (solute carrier family 2 member 13)
- DIAPH3 (diaphanous related formin 3)
- CKAP5 (cytoskeleton associated protein 5)
- PGM2L1 (phosphoglucomutase 2 like 1)
- TENM2 (teneurin transmembrane protein 2)
- ASPM (assembly factor for spindle microtubules)
- KYNU (kynureninase)
- PRICKLE1 (prickle planar cell polarity protein 1)
- MAP7 (microtubule associated protein 7)
- SLF1 (SMC5/6 complex localization factor 1)
- SERBP1 (SERPINE1 mRNA binding protein 1)
- HNRNPU (heterogeneous nuclear ribonucleoprotein U)
- NRCAM (neuronal cell adhesion molecule)
- IPO7 (importin 7)
- KPNB1 (karyopherin subunit beta 1)
- ASPH (aspartate beta-hydroxylase)
- OASL (2'-5'-oligoadenylate synthetase like)
- RAPGEF2 (Rap guanine nucleotide exchange factor 2)
- BNIP3 (BCL2 interacting protein 3)
- GOLGA4 (golgin A4)
- PGK1 (phosphoglycerate kinase 1)
- PSD3 (pleckstrin and Sec7 domain containing 3)
- PRPF40A (pre-mRNA processing factor 40A)
- TMX4 (thioredoxin related transmembrane protein 4)
- ANLN (anillin, actin binding protein)
- FNDC3A (fibronectin type III domain containing 3A)
- MDM2 (MDM2 proto-oncogene)
- BCLAF1 (BCL2 associated transcription factor 1)
- ITPRID2 (ITPR interacting domain containing 2)
- ANP32E (acidic nuclear phosphoprotein 32 family member E)
- CENPE (centromere protein E)
- LSAMP (limbic system associated membrane protein)
- ARL6IP1 (ARL6 interacting reticulophagy regulator 1)

Decreased expression (100):
TMSB10, VIM, EFNA5, CD55, TPT1, GAPDH, SMYD3, RPS19, RPL12, RPS6, RPL35A, RPL31, RPS24, RPS21, CYP1B1, RPL26, BASP1, RPS23, RPL23, FTL, ADAMTS6, PTMA, SLC39A8, RPL37A, S100A6,
RPLP1, RPL19, ADGRD1, RBMS3, AGAP1, RPS8, RPL34, RPL36A, RPS14, RPLP2, NALF1, NDRG1, RPL9, AUTS2, SLC25A37, RPL36, PCBP3, HERC4, RPS12, RABGEF1, HLA-B, RPS16, TBXT, TM4SF1, RPL37,
RPS3, STC1, PDE10A, PDE4D, RPS27A, BCAS3, NAP1L1, RPS27, SLC38A2, CUX1, AKAP12, ASTN2, RPL32, FMNL2, CDH13, FLNB, PLCB1, SOX4, DPP10, RPS17, DHRSX, RPL18, RPS29, RPL5, NPAS2,
MCL1, NAMPT, RPS25, IGF1R, EPB41L3, COL4A5, RPS13, MFSD12, WSB1, RPS4X, SCD, HLA-A, THSD4, EIF4A1, CTNND2, RPL17-C18orf32, EGR1, RPS11, TTC28, RPL27A, RPL28, MTHFD1L, TOMM20, GREM2, GNAS
